Gene set: GSE143316 3 V 6 SOMATOSTATIN MOUSE
Species: Mus musculus
Database: Enrichr library RummaGEO DrugPerturbations 2025
Study: GSE143316
Set type: genes differentially expressed after treatment with a drug or compound
Resource: https://rummageo.com/

Up-regulated or higher (126):
- Abhd3 (abhydrolase domain containing 3)
- Acadvl (acyl-Coenzyme A dehydrogenase, very long chain)
- Acsbg1 (acyl-CoA synthetase bubblegum family member 1)
- Agap2 (ArfGAP with GTPase domain, ankyrin repeat and PH domain 2)
- Akt2 (Akt serine/threonine kinase 2)
- Alb (albumin)
- Amotl1 (angiomotin-like 1)
- Arhgap45 (Rho GTPase activating protein 45)
- Asb4 (ankyrin repeat and SOCS box-containing 4)
- Bcas1 (brain enriched myelin associated protein 1)
- Bco2 (beta-carotene oxygenase 2)
- Btd (biotinidase)
- Camk2a (calcium/calmodulin-dependent protein kinase II alpha)
- Cd14 (CD14 antigen)
- Cd63 (CD63 antigen)
- Cenpb (centromere protein B)
- Cln5 (ceroid-lipofuscinosis, neuronal 5)
- Cox6a1 (cytochrome c oxidase subunit 6A1)
- Cox8a (cytochrome c oxidase subunit 8A)
- Cpe (carboxypeptidase E)
- Cracdl (capping protein inhibiting regulator of actin like)
- Cxcl14 (C-X-C motif chemokine ligand 14)
- Dapk2 (death-associated protein kinase 2)
- Dcxr (dicarbonyl L-xylulose reductase)
- Ddn (dendrin)
- Ddr1 (discoidin domain receptor family, member 1)
- Dennd2b (DENN domain containing 2B)
- Eif4ebp2 (eukaryotic translation initiation factor 4E binding protein 2)
- Epn1 (epsin 1)
- Ets1 (Ets proto-oncogene 1, transcription factor)
- Etv5 (ets variant 5)
- Eva1a (eva-1 homolog A, regulator of programmed cell death)
- Eva1b (eva-1 homolog B)
- Fads2 (fatty acid desaturase 2)
- Foxd1 (forkhead box D1)
- Fth1 (ferritin heavy polypeptide 1)
- FTL
- Fzd6 (frizzled class receptor 6)
- Gltp (glycolipid transfer protein)
- Glul (glutamate-ammonia ligase)
- Gna12 (guanine nucleotide binding protein, alpha 12)
- Gpam (glycerol-3-phosphate acyltransferase, mitochondrial)
- Gpc4 (glypican 4)
- Grin2c (glutamate receptor, ionotropic, NMDA2C (epsilon 3))
- Gsn (gelsolin)
- H3c1 (H3 clustered histone 1)
- H3c13 (H3 clustered histone 13)
- Heg1 (heart development protein with EGF-like domains 1)
- Hpcal4 (hippocalcin-like 4)
- Hrk (harakiri, BCL2 interacting protein (contains only BH3 domain))
- Htra1 (HtrA serine peptidase 1)
- Htra3 (HtrA serine peptidase 3)
- Icos (inducible T cell co-stimulator)
- Ilk (integrin linked kinase)
- Kcnh3 (potassium voltage-gated channel, subfamily H (eag-related), member 3)
- Kcnj10 (potassium inwardly-rectifying channel, subfamily J, member 10)
- Kif1a (kinesin family member 1A)
- Kirrel2 (kirre like nephrin family adhesion molecule 2)
- Klf13 (Kruppel-like transcription factor 13)
- Lamc1 (laminin, gamma 1)
- Mobp (myelin-associated oligodendrocytic basic protein)
- Mxd4 (Max dimerization protein 4)
- Myo10 (myosin X)
- Naglu (alpha-N-acetylglucosaminidase (Sanfilippo disease IIIB))
- Ndrg2 (N-myc downstream regulated gene 2)
- Neurl1b (neuralized E3 ubiquitin protein ligase 1B)
- Ninj2 (ninjurin 2)
- Notch3 (notch 3)
- Notch4 (notch 4)
- Npc2 (NPC intracellular cholesterol transporter 2)
- Nsmf (NMDA receptor synaptonuclear signaling and neuronal migration factor)
- Ost4 (oligosaccharyltransferase complex subunit 4 (non-catalytic))
- Mia (MIA SH3 domain containing)
- Pak4 (p21 (RAC1) activated kinase 4)
- Pak6 (p21 (RAC1) activated kinase 6)
- Paqr8 (progestin and adipoQ receptor family member VIII)
- Pbxip1 (pre B cell leukemia transcription factor interacting protein 1)
- Phactr4 (phosphatase and actin regulator 4)
- Plcb3 (phospholipase C, beta 3)
- Ppp1r9b (protein phosphatase 1, regulatory subunit 9B)
- Prdx5 (peroxiredoxin 5)
- Mbp (myelin basic protein)
- Ptch1 (patched 1)
- Ptpn14 (protein tyrosine phosphatase, non-receptor type 14)
- Pygm (muscle glycogen phosphorylase)
- Rasa3 (RAS p21 protein activator 3)
- Rasl10b (RAS-like, family 10, member B)
- Zfp36 (zinc finger protein 36)
- Rpl36 (ribosomal protein L36)
- Rpl41 (ribosomal protein L41)
- Rps21 (ribosomal protein S21)
- Rrad (Ras-related associated with diabetes)
- S100a16 (S100 calcium binding protein A16)
- Sebox (SEBOX homeobox)
- Sec14l2 (SEC14-like lipid binding 2)
- Sh3tc1 (SH3 domain and tetratricopeptide repeats 1)
- Shank1 (SH3 and multiple ankyrin repeat domains 1)
- Shank3 (SH3 and multiple ankyrin repeat domains 3)
- Shc3 (src homology 2 domain-containing transforming protein C3)
- Sigirr (single immunoglobulin and toll-interleukin 1 receptor (TIR) domain)
- Slc40a1 (solute carrier family 40 (iron-regulated transporter), member 1)
- Slc41a1 (solute carrier family 41, member 1)
- Slpi (secretory leukocyte peptidase inhibitor)
- Snph (syntaphilin)
- Sox13 (SRY (sex determining region Y)-box 13)
- Sox18 (SRY (sex determining region Y)-box 18)
- Sparc (secreted acidic cysteine rich glycoprotein)
- Sptbn2 (spectrin beta, non-erythrocytic 2)
- Stard10 (StAR related lipid transfer domain containing 10)
- Stom (stomatin)
- Tbc1d9b (TBC1 domain family, member 9B)
- Tie1 (tyrosine kinase with immunoglobulin-like and EGF-like domains 1)
- Tln1 (talin 1)
- Tmem151b (transmembrane protein 151B)
- Tmem176b (transmembrane protein 176B)
- Tmem51 (transmembrane protein 51)
- Tmprss3 (transmembrane protease, serine 3)
- Tnfsf18 (tumor necrosis factor (ligand) superfamily, member 18)
- Traf3 (TNF receptor-associated factor 3)
- Tsc22d4 (Tsc22 domain family, member 4)
- Tsga10ip (testis specific 10 interacting protein)
- Tspan15 (tetraspanin 15)
- Ttbk2 (tau tubulin kinase 2)
- Uqcr11 (ubiquinol-cytochrome c reductase, complex III subunit XI)
- Vwa2 (von Willebrand factor A domain containing 2)
- Zfp365 (zinc finger protein 365)
